Organism: Homo sapiens
Source: Harmonizome dataset LINCS L1000 CMAP Signatures of Differentially Expressed Genes for Small Molecules
Set type: small molecule perturbation
Association: gene-small molecule associations by differential expression of gene following small molecule perturbation
Measurement: gene expression by L1000 assay

Increased expression (39):
RAPGEF5, MAN1A1, VAMP8, LCK, STS, DDX17, FOS, GATA3, GREB1, SPINK1, SERPINE2, DPYSL3, MYO1D, BMP4, TERT, DSG2, CDKN1C, PTGIS, ABCC4, ACTA2, DCN, EMP2, TCTN1, TPSAB1, SLC25A14,
CAMKK2, IRAG2, CD52, ABHD2, TPPP3, TMSB15A, CHI3L1, 1060P11.3, QPCT, FGFR2, GPNMB, TPSB2, S100A8, LUM

Decreased expression (15):
AKAP11, ASPH, ATP2B4, BMP2, C6orf62, COL9A3, DLD, GPX1, HSPD1, ID3, RPS4Y1, RUBCNL, SLC26A2, SYBU, TFPI2

Set: BRD-A74134989_Structure possibly contains amino acid derivative which is not supported in current version!_HA1E_24.0_h_10.0_um
